Gene list: Mouse liver 10 months vs 22 months GSE3150 aging:326
Species: Mus musculus
Database: Enrichr library Aging Perturbations from GEO
Study: GSE3150
Set type: genes differentially expressed between older and younger samples
Resource: http://www.ncbi.nlm.nih.gov/geo/

Up-regulated or higher (225):
Pck1, Pcx, C2, Paics, Rpl22l1, Hsp90b1, Ttr, Ptms, Crip2, Agt, Hrg, Hmgcs1, Igfbp2, Hamp2, Elovl3, Cyp2c54, Apcs, Pnp, Adtrp, Serpinf2, Saa2, Serpina1c, Proz, Cyp2c68, Apon,
Igkv6-23, Rps14, Ces1c, Ctsz, Upb1, C8g, Elovl2, 3930401B19Rik, Pzp2, Ccl9, Col18a1, Cnbp, Apoa2, Tat, Cbs, Trp53inp1, Lrg1, Slc38a4, Orm1, Itih3, C8a, Oaz1-ps, Rps15, Gldc, Lcat,
Apof, Acat2, Mbnl1, Ecm1, Mug1, Actn4, Saa4, Mug3-ps, Sult1e1, Errfi1, Sult2a2, Calr, G6pc1, Ahsg, Hp, Ndrg2, Sult3a1, Cth, Eef2, Zbtb16, GM3601, Chchd2, Pcbd1, Tfr2, Agxt,
Plg, Hc, Apoe, Cyp3a13, Depp1, Rnf125, Msmo1, Cyp3a41b, Rpl4, Rac1, Cyp2e1, Pccb, Mup2, Itih1, Idi1, H6pd, Agtr1a, Crot, Ctsc, Lcn2, Krt18, C1qa, Laptm4a, Serpina11, Cyp2b10,
Fmo3, Mbl1, Tpp1, Got1, Mt1, Cyp2b13, Sdc4, Tmem176a, H2-T23, Rpl8, Gc, Igf1, Igfbp1, Slc10a1, Fga, Ass1, Slco1a4, Apoc1, Mup7, Cyp2c38, Cyp2c39, C3, Lhpp, Gnmt, Rnf149,
Hpx, Cyp3a44, Apoa1, Vtn, Ifitm2, Cdo1, Kyat3, Cyp4a10, Serpina12, AI132709, Ly6e, Mt2, Nr0b2, Actb, Ctsh, Lbp, Ppp1r3c, Slc40a1, Itih4, BC094435, Wfdc21, Tsc22d3, Rpl7, Gjb2, Gabarapl1,
Sult1a1, Sds, Igh-VJ558, Glud1, Cfh, AW112010, GM19558, Cyp4f14, Hpd, Serpina10, Xist, Ctsb, BC089597, Serpina7, Fetub, Ppp1ca, Sord, Tm7sf2, Itih2, Acat3, Insig2, Fgb, Cps1, Serping1, Fgg,
Ang, Rnase4, Saa1, Tstd1, Fads2, Fgl1, Cyp2b9, Ttpa, Nnmt, Serpina3k, Tm4sf4, Fn1, Pigr, Apob, Hmgcs2, Hsd3b7, Dap, Hao2, Oat, Mfsd2a, Herpud1, Retreg1, Lpin1, 1200016E24RIK, Orm2,
Stra6l, Cmah, Selenop, Gulo, Eif2s3x, Pdia3, Ldha, Serpina6, Hadha, Ambp, Inhca, Rdh9, F7, Hacl1, Pemt, Afm, Cyp2c50, Cfi, Alb, Cyp2c70, Rbp4, Dcaf11, Sqle, Trf, Lgals9

Down-regulated or lower (375):
1200015M12Rik, Aacs, Aadac, Aadat, Abcb4, Abcb6, Abcd3, Abcg2, Acaa1b, Acaa2, Acad11, Acadm, Acly, Aco1, Acox1, Acsl1, Acsl5, Adh1, Adh5, Adipor2, Agmat, Ahcy, Ak2, Akr1a1, Akr1c12,
Akr1c13, Akr1c14, Alad, Alas1, Alas2, Aldh1a1, Aldh3a2, Aldh6a1, Aldob, Amy1, Angptl3, Angptl8, Aox1, Apoa4, Apoa5, Apoc3, Por, Arg1, Arl6ip1, Arsa, Asl, Atp5f1d, Atp5mc3, Atp5me, Atp5mj,
Atp5mk, Atp5pd, Atp5pf, AY036118, Azgp1, B2m, BC052688, Bkgd, C1qbp, C4bp, C6, C9, Ca5a, Cat, Cd302, Cdc34, Cebpa, Cers2, Ces1d, Ces1f, Ces2c, Ces2e, Ces3b, Chchd10, Chdh,
Chpt1, Cidea, Cideb, Cisd1, Col27a1, Comt, Cox5a, Cox5b, Cox6a1, Cox6b1, Cox6c, Cox7a2, Cox7c, Creg1, Csad, Csde1, Scp2, Ctse, Cyb5b, Cyc1, Cyp1a2, Cyp26a1, Cyp2a12, Cyp2a5, Cyp2c29,
Cyp2d10, Cyp2d9, Cyp2f2, Cyp3a11, Cyp3a25, Cyp4a12a, Cyp7a1, Cyp8b1, Dbi, Dbp, Dcxr, Degs1l, Dgat2, Dnaja1, Dnase2a, E430024C06RIK, Ehhadh, Eif1, Eif4g1, Eif5, Eif5a, Elovl5, Elovl6, Eno1b, Entpd5,
Ephx1, Ephx2, Etfb, Etnppl, Fabp1, Fah, Fasn, Fbp1, Fdx1, Fitm1, Fkbp8, Fmo5, Ftcd, Fth1, Ftl1, Ftl2-ps, G0s2, Gamt, Gclc, Gclm, Ghr, Glo1, Glrx5, Glyat, Cycs,
Gm10221, Gm10268, Gm12191, Gm12481, Gm13430, GM19491, Gm3150, Gm3579, Gm4076, Gm5526, Gm5805, Gpam, Gpt2, Gpx4, Gsta1, Gsta2, Gsta3, Gstp1, Gys2, H2bc4, Haao, Hadh, Hagh, Hao1, Hba-a2,
Hbb-b1, Hhex, Higd1c, Hprt1, Hsd17b12, Hsd17b4, Hsd3b5, Hsp90ab1, Hspa8, Hspd1, Idh1, Inmt, Inpp5j, Iscu, Itm2b, Bri3, Keg1, Khk, Kmo, Lactb2, Lamp1, Lap3, Lgals1, LOC100044627, LOC100048884,
LOC630855, Lrrc58, Map1lc3a, MARC2, Mat1a, Mdh1, Mgll, Mgst1, Mia2, Mid1ip1, Miga2, Msrb1, Mttp, Mup10, Ndufa1, Ndufa10, Ndufa13, Ndufa6, Ndufa8, Ndufb10, Ndufb3, Ndufb6, Ndufb9, Ndufs3, Ndufs6,
Ndufv3, Neat1, Nhsl3, Nme2, Nr1h4, Nudt12, Nudt7, Otc, P4hb, Pabpc1, Pafah2, Pank1, Paqr9, Pcsk6, Pcyox1, Pcyt2, Pdcd6, Pdhb, Pebp1, Pex11a, Pex7, Pfdn1, Pgam1, Pgrmc1, Phlda1,
Phyh, Pklr, Plin2, Plpp3, Polr2l, Pon1, Ppia, Prdx1, Prdx3, Prdx5, Prodh, Prpf19, Psma2, Psma4, Psmb7, Pygl, Qdpr, Rarres1, Rbpms2, Rdh7, Rdx, Reep6, Retsat, Rhou, Rida,
Rpl11, Rpl13, Rpl14, Rpl17, Rpl17-ps10, Rpl23, Rpl27a, Rpl34, Rpl35a, Rpl36al, Rpl41, Rpl6, Rpl7a, Rpl9, Rplp0, Rplp1, Rps10, Rps11, Rps12, Rps18-ps6, Rps23, Rps24, Rps27a, Rps27l, Rps28,
Rps3a1, Sar1b, Scd1, Sdhb, Selenbp1, Sephs2, Serpina1a, Serpina1b, Serpina4-ps1, Sfxn1, Shmt1, Slc22a1, Slc22a30, Slc25a1, Slc25a10, Slc25a13, Slc25a20, Slc25a39, Slc25a5, Slc26a1, Slc27a5, Slc2a2, Slc37a4, Slc38a3, Slco1a1,
Slco1b2, Sod1, Sod2, Srebf1, Ssr3, Suclg1, Sult2a8, Susd4, Tbcel, Me1, Tdo2, Thrsp, Tkfc, Tkt, Tlcd2, Tle5, Tmbim6, Tmem14c, Tmem150a, Tmem50a, Tmt1a, Tmt1a2, Tmt1b, Tomm6, Tprkb,
Tsc22d1, Ttc39c, Ubc, Ugdh, Ugp2, Ugt1a10, Ugt2a3, Ugt2b1, Ugt2b34, Ugt2b35, Ugt2b36, Ugt2b5, Ugt3a1, Ugt3a2, Uox, Uqcrb, Uqcrc1, Uqcrc2, Uqcrfs1, Urah, Vcp, Vdac2, Wdr45b, Ywhab, Ywhae
